# CRCGN009_HEPG2_24H:D04

Organism: Homo sapiens
Source: Harmonizome dataset Carcinogenome Chemical Perturbation Carcinogenicity Signatures
Set type: small molecule perturbation
Association: gene-small molecule perturbation associations by differential expression of gene following small molecule perturbation
Measurement: gene expression by L1000 assay

cyclohexylamine.hcl 5.02 um perturbation at 24 h in HEPG2 (Carcinogenome)

Increased expression (34):
- MLLT11 (MLLT11 transcription factor 7 cofactor)
- UBQLN2 (ubiquilin 2)
- RRS1 (regulator of ribosome synthesis 1)
- ABCC5 (ATP binding cassette subfamily C member 5)
- RPP38 (ribonuclease P/MRP subunit p38)
- CHMP6 (charged multivesicular body protein 6)
- RELB (RELB proto-oncogene, NF-kB subunit)
- STIMATE (STIM activating enhancer)
- CCDC85B (coiled-coil domain containing 85B)
- NUDT9 (nudix hydrolase 9)
- HEBP1 (heme binding protein 1)
- PLS1 (plastin 1)
- PPARG (peroxisome proliferator activated receptor gamma)
- ZNF589 (zinc finger protein 589)
- NOTCH1 (notch receptor 1)
- IKZF1 (IKAROS family zinc finger 1)
- RAB11FIP1 (RAB11 family interacting protein 1)
- LPAR2 (lysophosphatidic acid receptor 2)
- UBE2A (ubiquitin conjugating enzyme E2 A)
- TIAM1 (TIAM Rac1 associated GEF 1)
- TRAM2 (translocation associated membrane protein 2)
- GPATCH8 (G-patch domain containing 8)
- CIRBP (cold inducible RNA binding protein)
- MCM3 (minichromosome maintenance complex component 3)
- PTK2 (protein tyrosine kinase 2)
- NOSIP (nitric oxide synthase interacting protein)
- GPER1 (G protein-coupled estrogen receptor 1)
- CBR3 (carbonyl reductase 3)
- TXK (TXK tyrosine kinase)
- FSD1 (fibronectin type III and SPRY domain containing 1)
- UPK1B (uroplakin 1B)
- GATA3 (GATA binding protein 3)
- TEX10 (testis expressed 10)
- FKBP3 (FKBP prolyl isomerase 3)

Decreased expression (30):
- CD320 (CD320 molecule)
- ABL1 (ABL proto-oncogene 1, non-receptor tyrosine kinase)
- HERPUD1 (homocysteine inducible ER protein with ubiquitin like domain 1)
- PLEKHJ1 (pleckstrin homology domain containing J1)
- VAT1 (vesicle amine transport 1)
- TM9SF3 (transmembrane 9 superfamily member 3)
- RGS2 (regulator of G protein signaling 2)
- NRIP1 (nuclear receptor interacting protein 1)
- CCNB2 (cyclin B2)
- HLA-DMA (major histocompatibility complex, class II, DM alpha)
- GNAS (GNAS complex locus)
- ANKRD10 (ankyrin repeat domain 10)
- EGF (epidermal growth factor)
- PECR (peroxisomal trans-2-enoyl-CoA reductase)
- MAP4K4 (mitogen-activated protein kinase kinase kinase kinase 4)
- YTHDF1 (YTH N6-methyladenosine RNA binding protein F1)
- GLOD4 (glyoxalase domain containing 4)
- ZNF586 (zinc finger protein 586)
- CHIC2 (cysteine rich hydrophobic domain 2)
- MTMR12 (myotubularin related protein 12)
- METTL16 (methyltransferase 16, RNA N6-adenosine)
- TEAD1 (TEA domain transcription factor 1)
- TANC2 (tetratricopeptide repeat, ankyrin repeat and coiled-coil containing 2)
- CHKA (choline kinase alpha)
- SREK1 (splicing regulatory glutamic acid and lysine rich protein 1)
- ATAD3A (ATPase family AAA domain containing 3A)
- PEG10 (paternally expressed 10)
- NPC1 (NPC intracellular cholesterol transporter 1)
- OXA1L (OXA1L mitochondrial inner membrane insertase)
- SLIT2 (slit guidance ligand 2)
